Organism: Homo sapiens
Source: Harmonizome dataset LINCS L1000 CMAP CRISPR Knockout Consensus Signatures
Set type: gene perturbation
Association: gene-gene associations by differential expression of gene A following perturbation of gene B
Measurement: gene expression by L1000 assay

Increased expression (248):
SCGB1D2, SCGB2A2, SCGB2A1, STC2, KRT17, IFI27, CASP2, KRT14, COL11A1, NPIPB3, SLC38A1, COG7, CXCL13, EIF2S3, AMIGO2, FOLR1, H2BC5, EIF5A, XIC, SULT1C2, NCALD, ZNF652, FABP4, IFI6, CCNA1,
TIMM22, SSR3, KRT7, KRT23, RRAGD, GJA1, DSP, STK39, MXRA7, GPR137B, SNAI2, SERPINA1, SAT1, TXLNA, H2AC6, PEG10, IER5, WSB1, RCAN1, CHAC1, ASS1, H2BC12, C1QA, HSPA1A, ADIRF,
PLAAT3, SGCE, AREG, CCN2, GPRC5A, SMURF2, EFHD1, BBX, PIP, PLAU, ANO1, ATP6V1D, CLEC3B, BHLHE41, INHBB, HSPA6, ATP6V1C1, COL6A3, SERPINA5, TOX, SLPI, IFT25, IGF2BP3, SOX9, ARAP2,
AKAP9, DDIT3, ZNF91, NAV3, CX3CR1, AKAP12, SERPINB2, TUBB2A, HMOX1, MT1E, CCNA2, SGK1, TUFT1, TPBG, MAGEB2, RHOF, C21orf91, ABCG1, GRAMD2B, FEM1C, KYNU, FN1, ZBED2, GUSBP3, ACTA2,
ALCAM, MYRF, PRSS21, CDKN1A, VCAM1, RRAGC, ENPP1, KRT5, CEL, TAGLN, VEGFC, SYT17, KLF10, MAGEA1, BICC1, OXTR, TNFRSF12A, WWC1, TPSAB1, FMO1, ASXL2, SEPHS2, MAP1LC3B, SGPL1, BASP1,
ISG20, CSRP1, RGS16, DRC9, LAMC2, MICAL2, PLXNA1, SOBP, ASNS, ARHGAP25, AKIRIN1, PIP4K2C, GSTM3, DYNLL1, AMDHD2, HOMER1, GTF2B, PDGFC, DHRS2, CITED2, RAP2A, SKAP2, SWAP70, CADM1, IGF1R,
SLC20A1, MAGEA3, PTGER4, NOTCH2NLA, RASGRP3, RELB, EMP1, F3, SDC4, MICB, PTHLH, DCN, GATAD1, AP2B1, GOLT1B, SLC6A14, RC3H2, ZNHIT6, LBH, PARP12, EZR, SPATS2L, TRIM29, NPC1, RTN2,
CCDC6, PPFIA1, CMAHP, TIMP3, ABHD4, HPGD, TM4SF1, PFKP, CEBPG, FBN1, KDELR3, IGF2R, ADAM10, PXDC1, THBS1, IL18, KRAS, ANKRD12, DEFB1, EFNB2, DMTF1, OGA, HMGCS2, LPAR1, LY96,
GABRP, HMGCS1, MAN2A1, WSB2, WASL, ARHGAP29, DNAJB2, FTH1, SLC17A5, HSD17B2, OGT, TSC22D2, PSD4, PTER, CXCL12, MFAP5, SERPINE2, MBL2, WARS1, GPNMB, TM9SF3, TMPRSS4, COL6A1, SERPINE1, JADE3,
NAB1, RGS13, SPRED2, C1QB, MAPT, KLF4, GAS6, MAGED2, ITGBL1, KRT18, ARHGEF7, STXBP2, LIMS1, VTCN1, GADD45A, VNN1, PNMA1, AGO3, TPP2, GOLGA8A, CD59, SIRT3, EGR1

Decreased expression (249):
BMP4, RPS4Y1, NELL2, OLFM4, XPO7, LGR5, LGALS13, EIF1AY, MBOAT7, SRC, COQ8A, PCP4, LCN2, KDM5D, SSBP2, PCSK1, SELL, SORL1, S100A8, DUOX2, MMP12, CHGB, BCLAF1, RAPSN, NME4,
PRDX2, PKIA, DDR2, GSTA4, MGP, SNCA, CXADR, TSPYL5, LSM5, LY6D, NTS, PBK, SELENBP1, PGD, BIRC5, RNASE2, DHFR, OIP5, LMNB1, H2AX, DES, IMPA2, PTPRZ1, NT5DC2, SUMO3,
OLFM1, FAM13A, PCNA, AMD1, RGS5, PLA2G2A, RETREG1, SNAP25, ALDH3A1, DHRS3, GPX2, NCAPD3, REG3A, SDC2, ALDH1A1, ICMT, GGH, RAD23B, GPA33, GAP43, ATP1A2, ZBTB18, CEACAM5, KRT13, LMNB2,
CEP15, B4GALT6, POLE2, ATP10B, KIF20A, ARID4A, CD320, SORBS1, TRIM2, S100A9, NUSAP1, AKAP8, RERE, RHOB, ZNF432, CNPY3, NUCKS1, FABP1, FERMT1, CNR1, NPM3, PSD3, CTSZ, UNG, CASP1,
LTB, CCL15, MTUS1, CA9, REG1A, MYBL2, DEFA5, NRCAM, DDX3Y, CSGALNACT1, ACSL5, SPOCK2, STMN2, MKKS, COQ2, HNRNPA0, SRSF3, PRUNE2, SLC2A4RG, ALDH3A2, TMEM255A, VSNL1, FXYD5, CD99, KCND3,
LIG1, DHX9, CST3, LRP4, REG1B, SFRP1, CENPF, NOX1, PIMREG, GINS1, STEAP3, PLN, GLCE, NUDT9, PRC1, PCLAF, PACSIN3, ANP32E, AGPAT5, SORD, TENM1, MTHFD1, FOXM1, EHBP1, S100A12,
WASHC4, TIA1, LTA4H, FABP6, TMED9, GSTT1, NEK2, ATP1A1, PPA2, SVIL, NR2F1, ALDH2, BCL11A, ASF1B, CDCA3, BNIP3, SLN, HNRNPA2B1, HDGF, RNF43, TAF15, GLOD4, TMX4, IKBKE, MMP3,
NLGN4X, SRSF6, DEFA6, TIMP4, PLSCR3, S100A4, CYP1A2, SNRPA, CCR2, DLGAP5, INSM1, KRT20, CYP2A6, SULT1B1, HNRNPUL1, HEBP2, SAMHD1, ACP3, PMM2, PTBP1, TMEM158, CENPE, HMGB1, CHI3L1, NMB,
SF3B3, DPEP1, TMEM38B, SKIC8, NAE1, GGCT, SUN2, SYNE2, CKAP4, MPO, H2AZ1, PBX1, PAFAH1B3, CTSH, MACROH2A1, MATR3, PCGF2, RNF130, AKAP7, TYRO3, CD302, TMEM51, CARTPT, CLC, MSRB1,
GABRE, CRYM, S100A7, ARG2, EPHB2, FABP7, LEFTY1, MAP3K5, RLIG1, TPX2, PRMT2, FLOT2, PGAP1, GET1, SNHG14, LY6E, CYP4F3, SLC5A6, HBB, C1QBP, USP48, KLHDC8A, SERPINB4, RAB25

Gene set: HOPX
HOP homeobox. The protein encoded by this gene is a homeodomain protein that lacks certain conserved residues required for DNA binding. It was reported that choriocarcinoma cell lines and tissues failed to express this gene, which suggested the possible involvement of this gene in malignant conversion of placental trophoblasts. Studies in mice suggest that this protein may interact with serum response factor (SRF) and modulate SRF-dependent cardiac-specific gene expression and cardiac development. Multiple alternatively spliced transcript variants have been identified for this gene. [provided by RefSeq, Feb 2009] (NCBI Entrez Gene Database, 84525)
Link: https://ncbi.nlm.nih.gov/gene/84525
